Organism: Homo sapiens
Source: Harmonizome dataset Tahoe Therapeutics Tahoe 100M Perturbation Atlas
Set type: drug perturbation
Association: gene-drug perturbation associations by differential expression of gene following drug perturbation
Measurement: gene expression by RNA-seq

Increased expression (100):
EEF2, EXT1, DTNA, PABPC1, GAPDH, NEDD4L, SAMD4A, MYH9, RUNX1, HDAC9, EEF1A1, HIVEP2, ABL2, HSPA8, FLNA, LOC112694756, PLEC, TEAD1, HNRNPA1, MSN, MARCHF4, MYO10, ACTG1, DYNC1H1, PLOD2,
BRD2, PTPRG, ERRFI1, MCTP1, TRIO, CALD1, CD44, PPP1R15A, INTS6, IGF2BP2, SLC2A3, MGAT5, NAV3, APP, ASAP1, ASPH, MACF1, APLP2, WNK1, JMJD1C, RPL3, EIF4B, GLS2, PRRC2B, SMURF2,
KMT2D, FRMD6, USP34, NFAT5, LIMA1, DST, PKM, PRKCE, TLE4, TPM3, ACTN1, NCOR2, CORO1C, TRIP12, FLNC, LDHA, TLN1, PFKFB3, PRRC2C, ZSWIM6, SRRM2, CRIM1, PRRC2A, RASSF8, CD163L1,
NEDD4, AGO2, DSCAM, RACK1, NUP58, ERC1, SATB2, HMGA2, NONO, FAT1, DOCK4, EPG5, UAP1, CDK6, ADAM32, EFNA5, BNIP3, IRS2, CREBBP, TRIM44, BPTF, SIPA1L3, EIF4G1, EGR1, XRCC5

Decreased expression (100):
TMSB10 VIM SLC8A1 PTMA MMP12 TPT1 CDH13 HSPA5 PDE4D RPL35A AKAP12 CALM1 RPS6 PLEKHA5 RPS24 NUCKS1 GPC6 RPLP2 KCNMA1 MT2A GNAS AHNAK ERO1A VCL PTCHD4
TOP2A RPLP1 FN1 IFI16 HSP90B1 PHACTR1 APBB2 RPS19 DEK FTL RPS21 BNC2 RPL34 C2CD2 SCD RAD51B ZNF292 ALCAM TANC2 UQCRB RPS27A MARCKS NALF1 RPL19 NLGN1
RAI14 PTPRD SMC4 RBMS1 PNISR FOXP1 WSB1 SBF2 HMGB1 RPL12 IER3 RPL23 H1-0 DIAPH3 HP1BP3 RPL11 TENM2 TRPS1 RPL9 SEPTIN7 ZMYM2 RPL26 CENPF RTN4 ARL6IP1
NAMPT RPS25 KHDRBS1 SUPT3H RPL32 HMGA1 LSAMP FNDC3B DNER MYL12B TPX2 RPS29 ZNF804A TNNC1 RPL31 GBE1 RIGI RPS16 MDM2 CAVIN1 RPS23 TMEM263 NAP1L1 RPS14 FAM162A

Set: TAK-733_LOX-IMVI
TAK-733 perturbation in LOX-IMVI cell line (Tahoe Therapeutics)
